temozolomide 5394 human GSE43452 sample 2555
Homo sapiens, Enrichr library Drug Perturbations from GEO

Study: GSE43452
Set type: genes differentially expressed after treatment with a drug or compound
Resource: http://www.ncbi.nlm.nih.gov/geo/

Up-regulated or higher (271):
NBAS, E2F2, LINC02209, PIK3R3, SNRNP35, TTC28-AS1, KCTD11, PMVK, SYNJ2BP, KANK2, PLAGL2, ID2, COL7A1, TXNIP, ACTA2, FPR1, XPC, INKA2, ACTR1A, MEG3, DGCR6L, PITX3, ASH2L, SGSM2, XPNPEP1,
RANGAP1, RXRB, TIGAR, EAF1, ADAM9, DYNLL2, AKR1C3, CXADR, FAM8A1, FAM111A, ADAMTS8, RASSF7, NUSAP1, TAFA5, UBXN1, CDK2, CACNA1C-AS4, AOX1, VPS37D, TSFM, LRRTM4, IGFBP7, ACAA2, MRPL32, PTMA,
RSPRY1, BUD23, CLIC1, TRIM22, CALM3, STT3A, KIF20A, MPDU1, TAP1, HS6ST2-AS1, HIRIP3, NDRG1, SDF2, HCRT, RRM2B, HROB, CDT1, STX5, APEX2, ZNF699, ERO1A, CARHSP1, C5orf15, NISCH, VPS51,
NUDT1, OAZ2, POLD4, RNA18S5, RTCB, NIPA1, HEMK1, DLX3, CHD1L, SMOC1, B3GNT3, ANGPTL2, PIK3CD, LYSMD4, SCIN, RASD2, QSOX2, GPI, SNX27, DUSP1, MGARP, BTG2, EVI5L, TTC17, RPL30,
DPCD, TGFA, FAM131A, DSCC1, PTTG1, HLA-H, YIPF1, MIR1-1, MIR412, TARM1, SPRYD3, TROAP, TMEM45A, FAM53C, MAP3K9, CYFIP2, SPAG4, DIRC1, CPT1C, SECTM1, ID3, ZNF337, GAGE2E, GOLGA6L6, ZHX3,
PTGES3, SCAP, FUNDC1, TRIM8, NARF, CSTF2T, PRTFDC1, MIR659, PTPRU, DCAF8, PRR11, PFKFB3, MGME1, ZNF672, TMEM205, SESN1, H3-5, NDUFB2, RDH5, DAGLB, MFAP1, PLCG2, CDC42EP2, PSMD3, SLC1A3,
DDIT4, LASP1, BNIP3, MIR99B, RNU4-2, MTMR11, IFT25, SIRPA, CYB5A, PGM1, DDX23, LXN, LMAN2, KIF2C, PLOD2, FAM25G, TNP1, CD99L2, CZIB, RPS3, COG4, TRIM68, PGM5-AS1, HACL1, MZF1-AS1,
STOM, GSE1, ENO2, PRDX4, RRAS, LOC730101, TMEM59, TFAP2E, CDC42EP4, FEN1, IGFBP3, DRD5, CLEC4M, CKAP4, SERTAD1, CMBL, NLGN2, CA9, HLA-B, NDUFB7, TST, UBE2T, ID1, DDB2, SMAD6,
HLA-DMA, RRM2, MIR134, FOXO1, WDR54, PPP1R14A, PLB1, MXD4, NCAN, RAB6B, APBB3, CYP26B1, ATF7, MIF4GD, ALDOC, MIR1914, RHNO1, FAM162A, IL11, NCAPG, MED20, SGF29, DCUN1D3, PPP1R16A, FETUB,
CCNB2, SPDL1, FHL3, TRPC5, PIN1, KIF4A, NOPCHAP1, HSD17B8, PEX11G, MIR548O, RCC2, PLOD1, CSTF2, POF1B, SLC25A10, CDKN1A, FANCI, ZNF395, KLHDC3, PFKFB4, SERPINA3, TRIM63, NUTM2A, HPS6, GDF15,
ZNF248, AEN, HSPA4L, ZP1, RNASE6, ASB16, TMEFF2, RBM4B, MUM1, PPP1R3C, SYDE2, BLCAP, PCNX1, USP39, SPTAN1, DAO, GUCD1, SUGCT, EIF3CL, ABCA11P, SPC24

Down-regulated or lower (329):
ABHD5, ACTN4, ADAMTS1, ADAMTS15, AGK, AGTRAP, ALDH1A3, ALDH3B1, ALKBH7, AMY1C, ANKRD34A, AP5S1, APBB1IP, AQP9, ARC, ARHGDIA, ARHGEF5, ARL8B, ATOSB, BCAT1, BIVM, BLK, BRF2, BRI3, BUB1B,
C1orf159, C1QBP, C2CD2, CAGE1, CALR, CAMK2N2, CAMTA2, CBX1, CBX5, CCDC107, CCDC124, CCDC60, CCL3, CCL8, CCN3, CDH4, CEBPZ, CEND1, CFHR4, CFP, CHCHD10, CHIC2, CHMP2B, CHST10, CLCN7,
CLMP, CLN3, CLPTM1, CNTNAP3, COG7, COPB1, COPG2, CORO1B, CRIP3, CRYZ, CSF3, CST3, CT47A11, CXCL2, CYBA, DAPK3, DAW1, DCAF4, DDX39A, DENND2D, DHCR7, DHX30, DIMT1, DKC1, DNAH7,
DNAJC24, DNAJC5G, DOK1, DUSP5, DUSP6, EHBP1L1, EHD1, EIF4EBP1, EMC2, EMP3, ENDOG, ERGIC1, ESRRA, EXOSC3, EXOSC4, FADD, FADS3, FAM86C1P, FAM86HP, FCRLB, FGF2, FLNA, FOSL1, FTH1, FTH1P3,
GCNT3, GFER, GGT3P, GNAI2, GNB2, GPNMB, GPR135, GRAMD2A, GRHPR, GRINA, GSTO1, HKDC1, HMOX1, HNRNPA3P1, HS1BP3, HSD17B14, HSPA5, HSPB6, HSPBP1, IER2, IGF2BP1, IGFBP1, IGFBP6, IL1B, IMP4,
INSIG1, IRS1, ISOC2, ITCH, ITGA9, JOSD2, JUN, KARS1, KCNB1, KCTD15, KCTD8, KPNB1, KRT10, KRT36, KRT75, KRTAP1-5, KTI12, LIF, LINC00200, LOC100128573, LOC100130093, LOC283332, LOC340357, LOC388813, LTBR,
LYSMD2, MAP1S, MAP2K2, MAP3K11, MAP3K14, MBOAT7, METRN, MGAT4B, MICOS13, MIMS2, MIR1185-1, MIR1282, MIR520H, MIR578, MIR609, MIR658, MIR877, MITD1, MMP1, MMP3, MRPL12, MRPL15, MRPL23, MRPL34, MRPL38,
MRPS30, MRTFB, MSANTD3, MSX1, MT1M, MTA1, MTDH, MYO1F, NACA4P, NAGLU, NDUFAB1, NDUFB10, NFIX, NFKBIB, NHSL3, NOC3L, NPC1, NRIP1, NSFP1, OR8K3, ORAI1, PA2G4, PACS1, PAPPA, PAQR3,
PAX1, PCDHGA12, PEBP1, PEPD, PKHD1L1, PLAU, PLEKHN1, PLEKHO1, PNLIPRP3, POLR3D, PPDPF, PPM1J, PPP1R14B, PPP1R15A, PPP6R1, PRDM15, PREX1, PRKAR1B, PRR7, PTDSS2, PTGES, PTGS2, PTMS, PTPMT1, PTPN23,
QTRT1, RAB3IL1, RAD23A, RBM42, RERG-AS1, REX1BD, RIN3, RNA28S5, RND3, RNPEPL1, RNY4, RPL10A, RPS19BP1, RPS28, RPS4Y1, RPS6KA4, RRAGD, RRP12, RRS1, RSU1, RTL8B, RWDD2B, SART3, SAT2, SCAF1,
SDF2L1, SERPINB2, SERPINE1, SFSWAP, SGTA, SH3BP5L, SHC3, SIK1, SLC11A2, SLC16A6, SLC25A13, SLC31A1, SLC35E4, SLC38A6, SNHG7, SNORD19B, SPATC1L, SPEM2, SPHK1, SPMIP4, SPNS3, SPOCD1, SPRY2, SRM, SSNA1,
ST8SIA2, STAC2, STX4, SYNC, SYNCRIP, TAL2, TAOK1, TARS1, TATDN1, TBC1D17, TBX2, TDRP, TFPI2, TGM4, THBS3, THPO, TIMP4, TMEM192, TMEM223, TMEM63B, TMEM89, TMUB1, TNC, TNFRSF9, TNP2,
TOM1, TPM4, TRAPPC5, TRIM28, TRIM47, TRIM51, TRMT1, TRPC4, TRUB2, TSR3, TTYH3, TWF2, U2AF1, UBALD1, UFSP1, USF2, UTP18, VAT1, VPS4A, VTI1B, VTRNA2-1, WASHC5, WBP2, WDR62, YEATS4,
YTHDF2, ZCCHC9, ZNF593, ZNF768
